LJP006 MCF10A 24H-selumetinib-1.11
Homo sapiens, Enrichr library LINCS L1000 Chem Pert

Set type: genes differentially expressed after treatment with a drug or compound
Resource: https://clue.io/

Up-regulated or higher (180):
ARL6IP5, WIPI1, LXN, CFB, AOPEP, TSC22D3, RPL31, SELENBP1, KRT23, PPBP, IFITM1, C1S, H2BC12, JUP, SERPINA3, SH3YL1, TCEAL4, TPM1, HBB, PIK3C2B, LIMK2, MEIS1, ADIRF, BTG2, PLA2G2A,
GLUL, ORAI3, NIPSNAP1, S100A14, PF4, SELENOP, PPL, F13A1, CD59, KLF4, ATP2B4, S100A4, MTSS1, MXRA5, MUC1, STXBP2, TGFBR3, PIK3IP1, PTGS1, MYL9, SPON2, CTSD, PROM1, TRPS1, COL1A1,
LEPROT, GATA3, GSN, SPINT1, VWA5A, HIGD2A, CRIP1, GAS1, CYB5R1, S100A8, ABLIM1, PROS1, COL4A5, IFI27, FXYD3, S100A9, TNFSF10, H2BC5, RABGAP1L, CD47, PLEK, VPS51, KRT19, VTCN1, C1R,
IGFBP3, EFNA1, CLDN7, RASSF2, MFAP5, TPD52L1, P4HTM, SCGB1A1, SCNN1A, AKR1C2, SULF1, CBLB, DHCR24, CRYAB, TXNIP, PSME1, SYNGR2, PDZK1IP1, PNRC1, YPEL5, IRF6, TM7SF2, SLC1A1, CLU, WFDC2,
DNASE2, SYNE2, CDR2L, OPTN, MAF, ACTG2, TRIM29, STK26, TNFAIP3, DUSP1, ELF3, CARMIL1, PYCARD, TACC2, ASS1, SCARB1, STAP2, PIK3R1, ACKR3, AMACR, MSRB2, GM2A, CAPN1, VAV3, ADRB2,
CD24, SH3BGRL, TRIM16, PAK6, BTG1, TRIM22, AHNAK2, DCN, PAM, SLC16A7, BLVRB, CCNG2, SERPINF1, MVP, HSPB8, RGS2, IL1B, SOD2, FILIP1L, APOL1, NEBL, C1RL, AHNAK, DLG5, ITGB4,
PDGFD, EIF4B, TMT1A, H2AC6, AKR1C1, STOM, PTGIS, RARRES1, FBLN1, RAB25, DSP, DNAJB2, OSR2, RBKS, PDCD4, TPM2, ANXA4, RETREG1, SLPI, RFX5, ATF3, DDR1, NUPR1, NCF2, ABHD4,
RARRES2, SOX4, PSAP, C3, SLC7A7

Down-regulated or lower (171):
H2AZ1, MCM2, SRM, BRCA1, OIP5, ETV1, NEIL3, PARP2, SPAG5, TMEM97, LBR, CHEK2, MRPS2, PHLDA1, FOXM1, MCM3, HMMR, LMNB1, TIPIN, ZWINT, SPC25, TNC, CDCA3, SPDL1, GAL,
BUB1, CDCA8, KIF14, DHFR, RAC2, IL13RA2, MAP4K4, HMGA2, NSD2, HMGA1, DTL, SHCBP1, MCM4, NELL2, AURKB, CTNNAL1, RFC2, IGKV4-1, MCM5, PSRC1, ORC6, CDC20, SMC4, SHMT2, RRM2,
ANP32E, CKS1B, FABP5, TPX2, RFC3, NRG1, SPP1, HMGB2, PBK, STX1A, MAD2L1, RFC4, EXOSC2, MELK, ASF1B, CDC25A, CENPN, BIRC5, DBF4, SERPINE2, NCAPH, CHAF1A, RANBP1, EXO1, CDKN3,
RFC5, TTK, CCND1, ECT2, ILF2, TFAM, MCM10, CENPE, POLR2I, KIF11, EGR1, CEP55, PIMREG, MSH6, KIF4A, PHGDH, KIF18B, CDC6, CENPF, CCNA2, NEK2, FEN1, CSE1L, RFWD3, RRM1,
TMPO, VRK1, PTTG1, SH2B3, MKI67, GINS2, ATAD2, RAD51AP1, KIF15, KIF20A, RNASEH2A, NCAPG2, YKT6, WARS1, ESPL1, CDC45, MALL, UPP1, TMEM158, PLK1, TYMS, SPRY2, NT5E, DNMT1, PMAIP1,
CDKN2C, UBE2S, MCM7, EGR3, TOP2A, DLGAP5, SKA1, CDK1, EZH2, CENPA, CCNF, NDC80, MCM6, ETV5, PHLDA2, HJURP, CHEK1, PSAT1, SUV39H1, TRIP13, KIF23, MIS18A, MYBL1, TACC3, EREG,
LIG1, SLC20A1, CCNB2, DONSON, AURKA, FOSL1, HHEX, SYNJ2, CENPU, RACGAP1, NCAPG, CCNB1, DUSP6, LIF, CDT1, GTSE1, ASPM, MYBL2, GINS1, NETO2, UBE2C
